# Genes Up-Regulated In OPCs Of HD Patients Vs Control PMID32681824

Organism: Homo sapiens
Source: Enrichr library HDSigDB Human 2021
Set type: gene signatures collected for Huntington's disease research
Resource: https://www.hdinhd.org/

Genes (412):
DOCK4, FBXL7, EGFR, PDE7B, CLASP1, MT-CO3, ELAVL3, RORA, CAPN2, SNTG1, NLGN1, PITPNC1, NPAS3, TSPAN5, DGKG, DOCK10, ASAP1, HDAC4, MMP16, CALN1, CAB39L, TFDP2, KCNQ2, ZNF608, TMEFF2,
PTPRS, SEMA3E, MRPS6, RNF220, GAB1, KAZN, TBL1XR1, PEX5L, KCNIP1, NPAS2, DSCAML1, FXR1, FGF14, ZCCHC24, PIP4K2A, KDM4B, SREBF2, WIPF1, HDAC9, MAP3K5, DIP2B, ALCAM, COBL, MSI2, KCNIP3,
TMEM132C, CTNND2, MAGI1, SAMD4A, MKLN1, NCAM2, CERS6, SGMS1, ZFHX4, ADGRB3, MMD2, PTPRK, RAB31, CDH20, FLRT2, GRM5, STK32A, MT-CO2, KANSL1L, KIAA1958, TOB2, HSPB1, CELF2, DHRSX, SEM1,
SMARCA2, NRCAM, TIAM1, DIP2C, CHST9, PDS5A, SIK3, KAT2B, TAOK3, HSPH1, PKP4, ANO4, PPM1B, VCAN, NFIX, PDZRN3, HIBCH, MT-ATP6, PRKD1, HSPA1A, FAM222A, LSAMP, PDE4DIP, SLC44A1, ABAT,
PHACTR3, LRP1B, KCNJ3, PKD1, SPOCK3, PARD3, CERS4, MT-CYB, ARFGEF3, AP3D1, SPHKAP, MT-ND1, RFX3, RAPGEF4, UST, KCTD8, COL19A1, MAPK10, RNF150, KCNAB1, AKT3, MT-ND5, CDKL1, ZHX3, CSRNP3,
PXK, SOX5, UNC5C, RXRA, CREBBP, FOXN3, CDH13, NCKAP5, DLGAP4, DNAJB1, CSGALNACT1, LENG8, FRMD5, TCF12, SORBS1, QKI, PCDH9, CUX2, PTPRE, FAM193A, CADM1, RNF157, MYO9B, ZMYND8, ASH1L,
RAD18, FAM13A, DPP10, CSMD1, ETV1, GFAP, P2RX7, SPOCK1, ZDHHC14, FRMD4A, SRGAP1, APBB2, ATXN1, GNG7, ALK, MPDZ, GRAMD1B, P4HA1, BCR, KLRD1, ZMIZ1, GRID2, LIFR, HSPA1B, UBR5,
EML2, DNM3, SOX13, SMYD3, ARHGEF6, MAPT, TENM4, PRKCE, HIF3A, GRM7, GTF2IRD1, ZEB2, TMTC2, ATRNL1, CCND3, RFTN2, MBNL2, OPHN1, MSRA, APOLD1, ST6GAL2, ARHGAP24, GSG1L, NRG3, NCAM1,
FIGN, DPP6, CNTN3, ZHX2, CD82, IL1RAPL1, BAZ2B, ANKRD55, DST, ZBTB16, NFIA, SLC27A6, STK32B, FAM13C, ATP2B4, SYT17, BPTF, BEST3, HIP1, MAST4, CHST11, NOS1, MAN2A1, PRRC2C, CADM2,
FKBP5, PTPN13, NDRG2, KCND2, AJAP1, ZFPM2, ABR, KIAA1217, PALLD, ZER1, MDGA2, SPECC1, CXXC4, NDUFAF6, COL27A1, PTPRJ, ST8SIA5, BNIP3L, TNRC6B, WWP2, PLCL1, DSCAM, ARHGAP35, SHC2, TIAM2,
SAMHD1, DIXDC1, PTPRG, UBE4B, PRKCA, MEGF11, UNC80, PLPP4, NTRK3, CPEB4, KCNIP4, INO80D, TNKS, FMNL3, MT-ND2, PCDH7, PTGES3, ADGRL1, AGO2, PAPOLA, MAGI2, ZNF704, SRRM2, DPYSL5, SGK1,
PRUNE2, LRRC4C, SYNE2, LRRC1, DGKB, ARID5B, HSPA4L, RASGEF1B, RHOBTB3, ERBIN, PHF21A, PLXDC2, INSR, BBS9, ATP8A1, TRIM2, CSMD3, HMGB1, ZCCHC14, LRRTM4, MT-ND4L, BCAS3, CPEB3, CDH10, LMTK1,
SLC26A3, KLF15, ERC1, RAB10, ST18, CHORDC1, GRIA4, MAML2, PDE4B, ACAP3, KIZ, BCL6, FMNL2, TCF25, FGF12, PLEKHA6, FOXP1, ACACA, LCOR, SGK3, RIT2, MGLL, SEMA5A, ANO6, CASTOR2,
DPYSL2, MAP1A, NFIB, NRXN1, CDH19, KIF13A, SLC24A2, MT-ND4, GPRC5B, OSBPL1A, TMEM108, SLC1A2, LINGO1, DNAJB2, CASTOR3P, CTNNA2, PREX2, MAP2K4, IGF1R, SIPA1L3, CCSER1, MAP2, XKR4, SGIP1, KIF3C,
DOCK1, ZBTB20, HS3ST1, CHD2, KANSL1, MIB1, SASH1, CRADD, ANK2, SLC30A10, IRS2, PLCG2, SOS1, CLIP2, MT-CO1, FMN2, CACNA1A, MACF1, GRIK1, CHST3, SORCS2, PIK3CA, LPP, HSP90AA4P, MT-ND3,
KCNMA1, ABHD3, RIN2, CDH18, SLC39A11, HSP90AA1, CEP112, TOX, MBNL1, CAMKMT, CECR2, PHYHIPL, ENSA, CRISPLD2, C8orf44-SGK3, TNR, LIMD1, SYNE1, TRHDE, DOCK9, SLC9A9, TCF4, UTP23, ADGRL3, KIF1B,
ERBB4, PDZD2, NRXN2, SPTBN4, DCC, ARPP21, NFASC, FUT9, CA10, KLF12, GALNT13, BRD4

Study: PMID:32681824
